NLS144 Changed Genes In Cerebellum Of 10 Mon S46 HD Mice GSE3248
Homo sapiens, Enrichr library HDSigDB Human 2021

Study: GSE3248
Set type: gene signatures collected for Huntington's disease research
Resource: https://www.hdinhd.org/

Genes (38):
ALCAM, ALDOC, ATP2A3, BASP1, CA8, CASP3, DDX3X, DDX3Y, EIF2S3, EIF2S3B, FAM107B, GAS2, HOMER3, IGFBP5, INPP5A, ITPR1, KALRN, KCNMA1, KDM6A, MARCKS, NPTX1, NSG1, PCP4, PPP1R17, PRL,
PTPN22, PVALB, RGS8, RYR2, RYR3, SLC1A6, SPTBN2, SYCP1, TMEM119, UTY, WASHC2A, WASHC2C, XIST
